# CRCGN013_HEPG2_24H:M16

Organism: Homo sapiens
Source: Harmonizome dataset Carcinogenome Chemical Perturbation Carcinogenicity Signatures
Set type: small molecule perturbation
Association: gene-small molecule perturbation associations by differential expression of gene following small molecule perturbation
Measurement: gene expression by L1000 assay

sodium (e)-4-hydroxy-3-((4-sulfonatonaphthalen-1-yl)diazenyl)naphthalene-1-sulfonate 2.74 um perturbation at 24 h in HEPG2 (Carcinogenome)

Increased expression (41):
NUDT9, LCN2, NOTCH1, BACE2, ABCC5, EPHB2, MAST2, CYCS, VGLL4, EPN2, NOSIP, P4HTM, HLA-DRA, IKBKE, ATP11B, GPATCH8, TVP23B, TIAM1, SAR1B, DYRK3, IGHMBP2, KIF20A, CLPX, MATN4, CASP10,
HERC6, RHOT1, CCNF, LOC122526780, SLC26A2, C1QL1, TPSG1, DGKG, DNAJB2, ADGRB1, ZNF589, CDX1, GPA33, COL9A2, KLHL9, SCRG1

Decreased expression (30):
SLC7A5, DHRS7, ST6GALNAC2, MAP7, LDHD, OXA1L, CNDP2, LAP3, GDF15, RFC2, EGF, EIF5, MAP4K4, HSD17B11, COG2, IARS2, CCNB2, NRIP1, TCERG1, TARBP1, NUP62CL, WASHC4, VAT1, GNAS, SLC31A2,
QRICH1, MID1IP1, HMG20B, EXT1, DNTTIP2
